HABP4
Homo sapiens, Harmonizome dataset CM4AI KOLF21J CRISPRi Gene Perturbation Atlas

hyaluronan binding protein 4.  (NCBI Entrez Gene Database, 22927)

Set type: gene perturbation
Association: gene-gene perturbation associations by differential expression of gene A following perturbation of gene B
Measurement: gene expression by RNA-seq

Increased expression (226):
MAGEB1, RNF10, ENPP7, ABCC9, SLC6A1, SCG2, ZNF208, SDR9C7, OR2Z1, BTN1A1, ADRB2, TPBGL, TAS2R5, CCDC17, ARL5C, MTNR1B, FOXD1, IZUMO1, ATP13A5, OR2A1, FPR3, TBX20, P2RY8, ZFP57, NOD2,
UBE2U, BHLHE40, CRH, GTPBP1, OC90, ATOH1, CYP26A1, PTGS2, GSTT2, MAS1, MEA1, TCAF2, CCDC63, WT1, AADACL2, AADACL4, PAX6, SCNN1G, ASPA, TNFSF10, MYOM3, C11orf86, NDUFB9, IRF8, SPATA31H1,
SAPCD1, ROPN1L, PNLIPRP2, MGAM, SPCS2, TCERG1L, KRT86, SPRR2A, TAF9B, SPMIP10, GBP3, HAO2, GREP1, LY6L, RTL5, SMIM38, PMIS2, ALPG, VSIR, NECTIN2, NECTIN4, BTBD7, ZNF729, GC, CDKN2A,
CCR8, NPFF, MIP, SLC45A2, ZNF777, TLR3, NR1I3, CD79A, CALCA, GSC, THOC2, C10orf53, SMTNL1, UGT2B4, ZNF705D, CSAG3, CSF2, ABCB11, GPR83, HIVEP2, C7, ESM1, PLA1A, GET4, ANKRD63,
DLX2, CTAGE9, QNG1, HBE1, KCNK7, GPR61, GTF2A1L, PHC3, ZIM2, GP1BB, MEAF6, HSPB9, ZNF679, CD177, SUN3, PRPH2, ERICH6B, ZNF146, VWA3B, FAM135B, VWA3A, KLK3, CHRNA1, C2CD4D, DRD4,
LY96, ITGB7, POU2AF1, ANKRD55, NT5DC4, PAGE4, CDH15, PDCD1LG2, WFDC9, PENK, CERCAM, A1CF, NLRP14, TGM5, ADAM29, ANXA9, MYOZ2, TMEM88, ADRA2A, NLRP6, GJC2, C5orf46, ZC3H11B, GALNTL5, TSSK1B,
RASGRF1, MEIG1, OR52N1, TMPRSS13, CD84, DAW1, ZNF534, FGF10, GPBAR1, HIGD2B, LHX5, CD28, GALNT15, ANKRD2, GCGR, DUOXA1, CCNI2, HMGB4, DEFB135, TM4SF19, MEPE, DMRTB1, SLC12A2, H1-10, ASB6,
SLC46A3, ARGFX, LRRIQ3, GCOM1, EHD2, TRIM47, PTCD1, LRRTM2, STYXL1, HSPA9, MMS19, LHPP, KCNG2, RPL5, UBE2J2, TRIP6, KCNH4, CATSPER4, AGBL1, HIGD1B, FHIP2B, ERI1, GHITM, PLAUR, GFRA2,
E2F7, ZNF780B, IQUB, CIZ1, INO80B, CTSZ, PALLD, SEC61A1, EPC1, DHX38, PSMA2, RFC2, STAT5A, TUBA1C, RWDD2A, MBNL3, TEX9, UQCRB, PSMC6, BBS7, MTFR1L, VCF1, COL23A1, TJP1, ZNF525,
DUSP5

Decreased expression (96):
HPGD, RASGEF1C, GNAT2, CD81, RAI2, INPP5K, DPEP1, DPYD, ETV6, GRIN2C, PLEKHB1, CRK, RAB26, SNRNP48, MIER2, ANO4, TAS2R20, TMEM131, C19orf85, RPS29, UNC5B, FCRL5, ANO3, ODAPH, CA1,
COA3, EPPIN, DNAJC5G, TRPV2, H4C14, OR2A7, CIITA, TONSL, ELF4, SLC5A8, GIP, ALOX15, C1QTNF1, REP15, BST1, BTK, BTLA, STRIT1, PEAR1, SLC26A11, LEP, GBX1, LRRC19, ADAMTS12, TGM2,
CYP4Z1, COL11A2, HLA-G, LRRC36, RASA4, KCTD19, PFKFB3, SPN, WNT4, PSTK, MUC20, PPP1R27, CRYGN, FABP12, CCM2L, H4C3, POPDC1, KIAA1958, DHRSX, CCDC33, RAB40C, AFDN, SPATC1, ATE1, ARID1B,
SLC26A6, NDUFA10, PALM2AKAP2, CATSPERB, NECTIN3, GPX1, RDH5, ATP8A2, RET, ZNF519, ZNF268, JUNB, CACNB2, ZBTB7C, ATXN3, STEAP3, MGMT, FAM50B, PLCXD2, NFATC2IP, COPS5
